# Non-Cpg Partially Overlaps Rett GSE123941 2

Organism: Mus musculus
Source: Enrichr library RNAseq Automatic GEO Signatures Mouse
Set type: genes differentially expressed between conditions of a GEO RNA-seq study

Up-regulated or higher (250):
Acap2, Acot12, Adamts18, Adamtsl5, Adarb2, Adgrl2, Adig, Adra2c, Ahnak, Amy1, Arhgap18, Arhgap36, Arhgap40, Arhgap6, Auts2, Bag3, Baz2b, BC034090, Bcat1, Bmp1, Bmper, Ca12, Cachd1, Cadm1, Camk2d,
Ccdc183, Ccnd1, Ccno, Cd4, Cdcp1, Cdh4, Clic6, Clip4, Clmp, Cnr1, Cntnap5b, Col6a2, Colgalt1, Cox6c, Cpeb2, Cracd, Cux1, Cpn1, Dab1, Dchs1, Ddit4l, Dgkg, Hrh2, Dlk1, Dock11,
Drd3, E230025N22Rik, Ebf1, Ece2, Efna5, Epb41l2, Ephx1, Ern2, Evpl, Exd1, Eya1, Fabp5, Fam117a, Fat1, Fhl1, Fkbp5, Fryl, Fst, Fzd1, Fzd5, G0s2, Galnt16, Galnt18, Galnt7, Ggct,
Gm10097, Gm13315, Gm13736, Gm20651, Gm2606, Gm3555, Gm6498, Gnrhr, Gpc6, Gpr101, Gpr12, Gpr26, Gpr83, Grb14, Gsg1l, Hhipl1, Idh2, Igfbp6, Igsf3, Impg1, Irag2, Itgb8, Kirrel3, Kiz, Kremen1,
Krt12, Krt20, Krtap10-31, Krtap10-34, Krtap10-4, Krtap12-22, Ksr1, Lacc1, Lonrf3, Lratd1, Lrp12, Lrpap1, Ltbp3, Lypd1, Mafb, Map3k20, Matn2, Mchr1, Meis1, Mgll, Mllt3, Mpz, Mrpl17, Mrtfa, Mtus1,
Myh7b, Myo10, Myo5b, Myo5c, Nat1, Ncoa2, Ndufs6, Nfatc2, Nhs, Npepl1, Npy2r, Nt5dc3, Ntng1, Ntsr2, Ormdl2, Otof, Pacsin2, Pank1, Patj, Pcdh20, Pde6b, Pde9a, Peg10, Peli2, Pif1,
Pipox, Pitpnm2, Pkp2, Ppm1m, Prdm5, Prkca, Prkch, Prkd1, Prrt4, Ptgfrn, Ptpre, Ptprg, Ptprm, Ptpro, Rabggtb, Ralgapb, Rasgrf1, Rec8, Reck, Rnf150, Snurf, Rnf43, Robo1, Rora, Rps6ka5,
S100a10, Samd4, Sdsl, Sema3e, Serinc5, Sez6, Sfmbt2, Sfxn1, Sfxn5, Sgcd, Sgce, Sgpp1, Shisa9, Slc22a23, Slc24a4, Slc25a45, Slc27a2, Slc32a1, Slc4a11, Slc5a7, Slit3, Snx24, Sorcs1, Sox11, Spata13,
Srpx, Sstr5, St6galnac3, St6galnac5, Stard5, Stk39, Stxbp6, Syt2, Tamalin, Tas1r1, Tbc1d4, Tcerg1l, Tcfl5, Tead1, Teddm1a, Tenm2, Tenm3, Tgfbr3, Tgm2, Tiam1, Timcc, Tmc8, Tmem131l, Tmem132e, Tmem94,
Tmod1, Tmtc2, Tnr, Togaram2, Tpbgl, Traf6, Trio, Trmt9b, Trp53bp2, Trps1, Tspear, Ttc34, Ttc39c, Ubr5, Unc13c, Ush1c, Usp2, Usp3, Vav2, Vav3, Wfs1, Zfhx3, Zfp521, Zfp648, Zfp868

Down-regulated or lower (250):
Elapor2, Scn3a, Mageb16, Stk40, Gm11760, Cdh9, Dok5, Pgap1, Gabrg3, Sik2, Ttll3, Atp6v1h, Tspan11, Tek, Gm5652, Espn, Pcsk1, Supt3, Gdpd2, Gm17987, Aldh18a1, Gm10662, Fam227b, Gm15828, Hpn,
Msi2, Gm5898, Vmn2r86, Hectd2, Btaf1, Gm15957, Ube2d2a, Gpt2, Ccdc171, Myo16, Frmd3, Fxyd5, Adamts6, Gpr34, Gap43, Smarca1, Shisa3, Veph1, Pdgfb, Hipk4, Grm3, Muc15, Pak5, Col19a1, Azin1,
Ndfip2, Ctnnd1, Synpr, Abcc1, Fancd2, Lef1, Itgb3, Ttll7, Adamts16, Bdp1, Adam7, Usp33, Sycp2l, Csnk2a2, Gm8956, Onecut2, Slc28a1, Adgra2, Zswim4, Mmp23, Utrn, Rell1, Trib2, Zfp945, Gm16331,
Neurl1b, Deptor, Iglon5, Gm16123, Herc2, Gnb4, Smad4, Abce1, Ptger1, Rheb, Arhgdib, Gm19032, Emc2, Sult2b1, Ell2, Mid1, Srpk1, Scn9a, Tle2, Hnrnpll, Sgsm2, Gm10654, Myo3b, Mmp17, Ptpn4,
Nudcd1, Gm21974, Ighm, Nexn, Cit, Shank2, Vmn2r55, Or14j9, Robo3, Lama3, Top1, Kdm7a, Adam19, Scel, Ptger2, Baz1a, Piwil4, Pced1b, Ranbp2, Gm5891, Wdfy2, Nmt2, Celf1, Col7a1, Slc8a2,
Tpd52l1, Raph1, Ube2w, GM21860, 9430025C20Rik, Mllt10, Dlk2, Or14j10, Cfap47, A930004D18Rik, Gm44578, Ap1s3, Trim71, Tm6sf1, Zfp993, Gm12096, Thsd4, Rapgefl1, Ints11, Gm17100, Skida1, Eqtn, Mtdh, Ptges3l, Tmco5a,
Rock1, GM21750, Fut2b, Jcad, Nucb2, Zp3r, Dkk1, Gm12689, Stau2, AC132444.6, Gm14457, Phtf2, Or14j4, Gm16228, Dlx4, Lgals4, Rreb1, Fnbp1l, Ncan, Gm11860, Arl5b, AW551984, Exph5, Grid2ip, Osbpl8,
Trpc6, Gm43498, Heatr3, Cd55, Col20a1, Coch, Hmgn5, Gm17709, Arhgap20, Cep126, Or5v1b, Klhl2, Jade3, Crem, Gm14608, Lrp13, Gm21748, Ddx4, Vmp1, 9330132A10Rik, St8sia2, Ccar1, Phex, Gm11484, Snai3,
Tnfrsf18, Fxr1, Gpatch1, Mtcl1, Eml5, Npl, Rimklb, Fgf7, Tango2, Gm29598, Igsf9b, Gm9742, Cadm3, Cthrc1, Spag1, Ptpn12, Fxyd7, Casc3, Cspp1, Slc16a11, Spata6l, Lrrc9, Hnrnpa1l2-ps2, GM21897, Bicdl1,
Gm18782, Homer1, Zdhhc2, Pip5k1c, Klhl4, Smug1, Zdhhc21, Gm7609, RP23-355I5.3, Gm37102, Slc5a5, Man2a1, Gm14399, Gm13882, GM20699, Gm13351, Gm10177, Pcdhga7, Gm15665, GM21962, Nr3c1, Glcci1, Nkain2, Gulp1, Syk

Study: GSE123941
